Trimetrexate_NCI-H1792
Homo sapiens, Harmonizome dataset Tahoe Therapeutics Tahoe 100M Perturbation Atlas

Trimetrexate perturbation in NCI-H1792 cell line (Tahoe Therapeutics)

Set type: drug perturbation
Association: gene-drug perturbation associations by differential expression of gene following drug perturbation
Measurement: gene expression by RNA-seq

Increased expression (100):
- AKAP12 (A-kinase anchoring protein 12)
- PRELID2 (PRELI domain containing 2)
- SMAD3 (SMAD family member 3)
- ITGA2 (integrin subunit alpha 2)
- ABTB2 (ankyrin repeat and BTB domain containing 2)
- NAV2 (neuron navigator 2)
- SDK1 (sidekick cell adhesion molecule 1)
- GPRC5A (G protein-coupled receptor class C group 5 member A)
- TRIO (trio Rho guanine nucleotide exchange factor)
- GBE1 (1,4-alpha-glucan branching enzyme 1)
- RARB (retinoic acid receptor beta)
- FAM13A (family with sequence similarity 13 member A)
- NAP1L1 (nucleosome assembly protein 1 like 1)
- PLOD2 (procollagen-lysine,2-oxoglutarate 5-dioxygenase 2)
- LHFPL2 (LHFPL tetraspan subfamily member 2)
- EFNA5 (ephrin A5)
- MAGI2 (membrane associated guanylate kinase, WW and PDZ domain containing 2)
- ANGPTL4 (angiopoietin like 4)
- CAMK1D (calcium/calmodulin dependent protein kinase ID)
- RPS12 (ribosomal protein S12)
- MAML2 (mastermind like transcriptional coactivator 2)
- ZNRF1 (zinc and ring finger 1)
- APLP2 (amyloid beta precursor like protein 2)
- ALCAM (activated leukocyte cell adhesion molecule)
- ZNF638 (zinc finger protein 638)
- ASPH (aspartate beta-hydroxylase)
- DST (dystonin)
- GRB10 (growth factor receptor bound protein 10)
- DHRS3 (dehydrogenase/reductase 3)
- PMEPA1 (prostate transmembrane protein, androgen induced 1)
- RUNX1 (RUNX family transcription factor 1)
- RPS6 (ribosomal protein S6)
- KCNMA1 (potassium calcium-activated channel subfamily M alpha 1)
- TANC2 (tetratricopeptide repeat, ankyrin repeat and coiled-coil containing 2)
- LOXL2 (lysyl oxidase like 2)
- SYT1 (synaptotagmin 1)
- EXT1 (exostosin glycosyltransferase 1)
- SKAP2 (src kinase associated phosphoprotein 2)
- DLG1 (discs large MAGUK scaffold protein 1)
- ADAMTS14 (ADAM metallopeptidase with thrombospondin type 1 motif 14)
- INTS6 (integrator complex subunit 6)
- GNGT1 (G protein subunit gamma transducin 1)
- FBXO32 (F-box protein 32)
- PIAS2 (protein inhibitor of activated STAT 2)
- BNIP3L (BCL2 interacting protein 3 like)
- PDGFA (platelet derived growth factor subunit A)
- CACNA2D3 (calcium voltage-gated channel auxiliary subunit alpha2delta 3)
- PARP14 (poly(ADP-ribose) polymerase family member 14)
- RPL37A (ribosomal protein L37a)
- EEF2 (eukaryotic translation elongation factor 2)
- ADD3 (adducin 3)
- RPLP1 (ribosomal protein lateral stalk subunit P1)
- LRMDA (leucine rich melanocyte differentiation associated)
- RPS8 (ribosomal protein S8)
- IMMP2L (inner mitochondrial membrane peptidase subunit 2)
- PPFIBP1 (PPFIB scaffold protein 1)
- TBC1D8 (TBC1 domain family member 8)
- SQSTM1 (sequestosome 1)
- AGAP1 (ArfGAP with GTPase domain, ankyrin repeat and PH domain 1)
- ZNF292 (zinc finger protein 292)
- RAD51B (RAD51 paralog B)
- HMGA2 (high mobility group AT-hook 2)
- SHB (SH2 domain containing adaptor protein B)
- CA12 (carbonic anhydrase 12)
- DCBLD2 (discoidin, CUB and LCCL domain containing 2)
- TMTC2 (transmembrane O-mannosyltransferase targeting cadherins 2)
- ITPR1 (inositol 1,4,5-trisphosphate receptor type 1)
- LAMC1 (laminin subunit gamma 1)
- HNRNPU (heterogeneous nuclear ribonucleoprotein U)
- SEPTIN9 (septin 9)
- GPAT3 (glycerol-3-phosphate acyltransferase 3)
- PARP8 (poly(ADP-ribose) polymerase family member 8)
- HSPA5 (heat shock protein family A (Hsp70) member 5)
- PRKCA (protein kinase C alpha)
- PDE4D (phosphodiesterase 4D)
- WWTR1 (WW domain containing transcription regulator 1)
- PDK3 (pyruvate dehydrogenase kinase 3)
- HNRNPA2B1 (heterogeneous nuclear ribonucleoprotein A2/B1)
- BIRC3 (baculoviral IAP repeat containing 3)
- P4HA1 (prolyl 4-hydroxylase subunit alpha 1)
- SMYD3 (SET and MYND domain containing 3)
- RPS17 (ribosomal protein S17)
- WWOX (WW domain containing oxidoreductase)
- ATXN1 (ataxin 1)
- RAI14 (retinoic acid induced 14)
- FAM3C (FAM3 metabolism regulating signaling molecule C)
- CTBP2 (C-terminal binding protein 2)
- IFI44L (interferon induced protein 44 like)
- SAMD9 (sterile alpha motif domain containing 9)
- CTNNA1 (catenin alpha 1)
- KCTD16 (potassium channel tetramerization domain containing 16)
- NFATC2 (nuclear factor of activated T cells 2)
- RPL31 (ribosomal protein L31)
- RPL11 (ribosomal protein L11)
- OS9 (OS9 endoplasmic reticulum lectin)
- RPL37 (ribosomal protein L37)
- SVIL (supervillin)
- RUNX2 (RUNX family transcription factor 2)
- NHS (NHS actin remodeling regulator)
- RPS19 (ribosomal protein S19)

Decreased expression (100):
OSMR, PTPN12, IGFBP3, LOX, CD44, P4HB, CXCL8, GOLGA4, GAPDH, FN1, EGR1, SETD5, GLCCI1, ANKRD28, RAB1A, IQGAP1, SERPINE2, COPA, RABGEF1, NPC1, PHLDA1, RBM39, DPYD, SEMA3A, CSGALNACT1,
KDM2A, USP34, SEC31A, TNNC1, MYC, S100A6, GNB1, CEMIP, VRK2, NAMPT, RALA, IL1R1, DDIT3, PTGS2, POTEF, SRGAP1, CALU, NF1, FTL, PID1, RAB27B, FNDC3B, BLZF1, ARIH1, HEG1,
HM13, SREBF2, RAB7A, SCD, ZMYND8, OXSR1, SRP54, ANKRD17, GFPT1, MORF4L2, STC1, HDLBP, MAN2A1, SLC30A7, HERC4, MRPS6, FTH1, TPM4, SOD2, ABL2, TIMP3, RAP1B, RNF24, PNPT1, GOLGA3,
SPRED2, BTG1, HMGCS1, RAB5A, USP15, SYAP1, ENO2, MAP1LC3B, ADAM28, MAP3K20, ARID3B, DAAM1, SOS2, ITGB3, TRIP12, SEC24A, GNA12, TTC3, HUWE1, PRRX1, ZNF407, CAPZA1, TMSB10, DENND4A, ANK3
